BRD-K64890080_BI-2536_SKBR3_24_h_3.33_um
Homo sapiens, Harmonizome dataset LINCS L1000 CMAP Signatures of Differentially Expressed Genes for Small Molecules

Set type: small molecule perturbation
Association: gene-small molecule associations by differential expression of gene following small molecule perturbation
Measurement: gene expression by L1000 assay

Increased expression (87):
1060P11.3 ACTA2 ADM ALB ALDOB ALDOC ATP6V0D1 BTG1 CASP3 CAV1 CD9 CDC42 CDC42BPA CDH1 CDKN1A CEMIP2 CIRBP CLC CLIC5 CNOT4 CORO1A CORO1C DCAF10 DEFA4 DENND1B
DMBT1 DMTF1 DUSP5 EEF1A2 EZR FABP5 FBP1 FN1 FUCA1 GFOD1 GJA1 GLS GM2A GPRC5A H1-2 H2AC6 H2BC12 H2BC12L H2BC5 HAPLN1 HEBP1 HMMR IER5 IGFBP2 IL13RA2
ITGB4 KIF2C LAMP1 LCN2 LGALS1 LTF LYZ MT1F MT1G MTSS1 NCAM1 NEDD4L NT5E OLFM4 P4HA2 PCDH9 PIP5K1B PRG2 PSD3 QPCT RAMP1 RGL1 RGS13 ROBO1 RPS6KA2
SCGB1A1 SERPINA5 SERPINE2 SYT1 TIPARP TKTL1 TSPAN13 TUBA1A TUBB6 TXNIP XIST ZMAT3

Decreased expression (102):
HLA-DQB1, SPDEF, SFN, KRT17, CCL2, CDK4, GUCY1A1, TMEM109, GNG11, HOXB7, TSPAN4, ATF1, ZBTB20, HLA-DQA1, RARRES2, TARBP1, SPON2, IGLV3-19, EFS, FLT3, PSMB8, GGCT, INHBB, SPON1, COL15A1,
KRT18, PDLIM2, AK2, FKBP10, TSPAN8, IFRD2, BST2, ASPN, PARP2, SEC23B, PPIF, PRKCH, PYCR1, EPB41L3, TGFB3, PLPP1, MBP, GUCY1B1, RNF167, RGS5, LSM5, ATP6V0E2, PRDX2, FAP, CA12,
NUPR1, TNFAIP6, MXRA5, C1S, CCNB1IP1, MRPL3, GNAI1, ADD3, MYL6B, MTA1, GBP2, TMEM97, HACD3, MS4A6A, BHLHE41, PPT1, FMOD, ITM2A, SCP2, PLAC8, FOLH1, SFRP4, RCAN1, SCGB2A2, LRIG1,
NNMT, POSTN, SPRY1, CX3CR1, XBP1, CPE, COL1A1, PGAP3, FBLN1, COL18A1, LOX, AZGP1, C3, COMT, HSPB8, SPATS2L, GAS1, PDGFRL, RCN1, NDRG2, IGF1, PDZD2, NT5DC2, VCAN, ITGA7,
FCGR1BP, SLC35F2
